# CRCGN013_HEPG2_24H:K16

Organism: Homo sapiens
Source: Harmonizome dataset Carcinogenome Chemical Perturbation Carcinogenicity Signatures
Set type: small molecule perturbation
Association: gene-small molecule perturbation associations by differential expression of gene following small molecule perturbation
Measurement: gene expression by L1000 assay

DMBA 4.95 um perturbation at 24 h in HEPG2 (Carcinogenome)

Increased expression (34):
- CDPF1 (cysteine rich DPF motif domain containing 1)
- LCN2 (lipocalin 2)
- C2CD2 (C2 calcium dependent domain containing 2)
- INPP4B (inositol polyphosphate-4-phosphatase type II B)
- NOSIP (nitric oxide synthase interacting protein)
- NUDT9 (nudix hydrolase 9)
- P4HTM (prolyl 4-hydroxylase, transmembrane)
- CARMIL1 (capping protein regulator and myosin 1 linker 1)
- PNKP (polynucleotide kinase 3'-phosphatase)
- ABCC5 (ATP binding cassette subfamily C member 5)
- SNAP25 (synaptosome associated protein 25)
- TUBB6 (tubulin beta 6 class V)
- ABHD4 (abhydrolase domain containing 4, N-acyl phospholipase B)
- DDB2 (damage specific DNA binding protein 2)
- SFTPB (surfactant protein B)
- ABCB6 (ATP binding cassette subfamily B member 6 (LAN blood group))
- KAT6A (lysine acetyltransferase 6A)
- TXNRD1 (thioredoxin reductase 1)
- CBR3 (carbonyl reductase 3)
- CCL2 (C-C motif chemokine ligand 2)
- DIPK1A (divergent protein kinase domain 1A)
- ALOX15 (arachidonate 15-lipoxygenase)
- EGF (epidermal growth factor)
- DNMT3A (DNA methyltransferase 3 alpha)
- FOSL1 (FOS like 1, AP-1 transcription factor subunit)
- MLF1 (myeloid leukemia factor 1)
- CTDNEP1 (CTD nuclear envelope phosphatase 1)
- RALY (RALY heterogeneous nuclear ribonucleoprotein)
- CTSL (cathepsin L)
- CCP110 (centriolar coiled-coil protein 110)
- RAB11FIP1 (RAB11 family interacting protein 1)
- PPIC (peptidylprolyl isomerase C)
- DYRK3 (dual specificity tyrosine phosphorylation regulated kinase 3)
- YTHDF1 (YTH N6-methyladenosine RNA binding protein F1)

Decreased expression (23):
IARS2, ZW10, TRIB3, DNAJA3, ZDHHC6, HERPUD1, DNM1L, ZNF586, MRPS16, PPP2R5E, HMGCS1, TCTN1, NGRN, ST6GALNAC2, LDHD, TLCD3A, SLC7A5, AZGP1, MAPK13, CASP7, HAT1, FGFR4, MNAT1
